Organism: Homo sapiens
Source: Enrichr library LINCS L1000 Chem Pert Consensus Sigs
Set type: genes differentially expressed after treatment with a drug or compound
Resource: https://maayanlab.cloud/sigcom-lincs/#/Download

Up-regulated or higher (245):
ABCA6, ABCA8, ABCD3, ACTG2, ADAMTS5, ADCY1, ADH5, ADO, ADORA2B, AGT, AGTR1, ALCAM, AMIGO2, AQP1, ASRGL1, ATP6V1D, BASP1, BDNF, BMP4, BST2, BTBD3, C3, C4BPA, CA2, CA8,
CALB1, CANT1, CCNE2, CCT2, CD58, CEACAM5, CEMIP, CHEK2, CHN2, CHSY1, CIB1, CLDN3, CLIC3, CNN1, COG2, COL21A1, COL4A5, CP, CRELD2, CST1, CST4, CTBP2, CTNNB1, CTPS1, CTSC,
CX3CR1, CYFIP1, DCUN1D1, DIO1, DKK1, DMD, DNAJA1, DNAJB6, DRAM1, DST, DUSP6, E2F5, EDNRB, EGR1, EGR2, EHF, EIF2S1, EIF2S3, ENC1, EPHA3, ERLIN2, ESR1, ETNPPL, F3, FAP,
FAXDC2, FEM1B, FHOD3, FOXA1, G3BP1, GABBR2, GABRP, GALK1, GALNT2, GBE1, GDF15, GHR, GNA15, GPX2, HHEX, HMGCS2, HS3ST1, HSPA8, HTRA1, ID1, IFRD2, IGFBP2, IKZF1, IL17RB, IL1RAP,
IMP3, IPO7, ISG20L2, JADE2, JUN, KCNN4, KDM6A, KIT, KMO, LEF1, LGALS3BP, LGALS4, LMOD1, LOX, LPP, LSM5, LTBP1, LUM, LYN, MACF1, MAGEA12, MAGEA3, MAGEA6, MGAT2, MICAL2,
MITF, MMP7, MNAT1, MREG, MRPL58, MRPS7, MSMB, MYBL1, MYBPC1, MYCBP, MYOF, NAB1, NACC2, NAT1, NCALD, NDC1, NEDD9, NEK4, NEUROD1, NFE2, NKX2-1, NKX3-1, NLGN4X, NOTCH1, NOTCH2,
NPTN, NPTXR, NR1H3, NR2F1, NREP, NRXN3, NT5E, NUP85, NUSAP1, OPN3, OSR2, PACSIN3, PALLD, PAM, PEA15, PEX11A, PEX2, PHLDA1, PHLDA2, PIH1D1, PKP2, PLAU, PLEKHB1, PLK1, PLN,
PLS1, PLS3, POLR1C, POP4, PPP2R3C, PRR16, PTGDS, PTGS2, PTK2, PTPRZ1, RAB15, RAB32, RANBP1, RCAN2, RECK, RGS10, RPS5, RRAS2, RRS1, RSBN1, RUNX1, RUVBL2, SCGB2A1, SDC4, SDF2L1,
SERPINA6, SERPINF1, SFTPA2, SH3GL2, SLC1A3, SLC1A5, SLC25A46, SLC35E3, SMC1A, SNRPD2, SNX10, SORBS1, SORD, SORL1, SOX9, SPINK1, SPOCK1, SPRY2, SRPX, STAR, TACSTD2, TCEAL2, TGFBI, THBS1, TIMM9,
TMED3, TMEM126B, TMEM158, TMEM165, TMEM87A, TNFRSF21, TNFSF10, TPH1, TPST2, TRAF3IP2, TRIP6, UGT2B15, UGT2B4, VDAC1, VSNL1, WFDC1, WFDC2, WNT5A, YWHAH, ZCCHC24

Down-regulated or lower (248):
ABLIM1, ACACB, ACAT2, ACSL1, ADGRG2, AGAP1, AKR1B10, ALDH2, ALDH3A1, ALK, ARL2, ARPP19, ASAP2, ASNS, ATP11B, ATP2B1, ATP8A1, BAG6, BBX, BEX1, BHLHE41, BIRC3, BLNK, BMP6, C1QA,
C5AR1, CA12, CCL21, CCR7, CD163, CD34, CD38, CDC25B, CDH6, CENPU, CES2, CHFR, CHI3L1, CHP2, CLDN5, CLU, CNPY3, COCH, COLEC12, CPSF1, CRABP2, CRIP1, CRNN, CS, CSGALNACT1,
CTSA, CTSL, CXCL14, CYBA, CYP1B1, CYP51A1, CYTIP, DDX3Y, DEFB1, DEGS1, DIDO1, DLC1, DNAJB9, DUSP5, EFNA5, EIF1AY, ELF4, ERP29, F8, FAM171A1, FKBP11, FLRT3, FOSL2, FTH1, G0S2,
GALNT12, GIMAP5, GNAS, GPR183, GPX3, GPX7, GTF2IRD1, HCLS1, HERC5, HERPUD1, HGSNAT, HMBOX1, HMGB2, HMGCS1, HMOX1, ICAM2, IDI1, IFI27, IFI44, IFI44L, IFI6, IFIT1, IFT122, IGFBP5, IL10RA,
IL11RA, IL13RA2, ISCU, ISG20, JUND, JUP, KAT7, KDM5A, KDM5D, KLF2, KLF6, KLHL21, KLHL24, KLK5, KLK7, KRT19, KRT6B, LAMP3, LAMP5, LAP3, LDOC1, LPIN1, LSP1, LSS, LXN,
LY6D, LYVE1, MAFB, MAGI2, MCOLN1, MDK, ME1, MEOX1, MGLL, MINK1, MLF1, MORC4, MSMO1, MX1, MYCN, NCF4, NCKAP1, NELL2, NETO2, NINL, NNAT, NPC1, NPEPL1, NPIPA1, NPR1,
NPTX2, NPY, OAS1, OAS2, PAN2, PARP2, PCGF2, PCK2, PDE10A, PDE2A, PDZD2, PDZK1IP1, PEG3, PENK, PGD, PHKA1, PHYH, PLAAT1, PLAAT3, PLBD1, PNKP, POR, POU2AF1, PPM1B, PRKCB,
PROM1, PTP4A3, PTX3, R3HDM2, RALGDS, RARRES1, RARRES2, RASA4, RBMS1, RBP1, RBP4, REC8, REG1A, RGS1, RGS2, RHCG, RNF144A, RNF44, RPL10, RPS4Y1, RRAGD, RSAD2, S100A10, S100A7, S100A9,
SAMSN1, SCD, SCD5, SECISBP2, SELENOP, SESN1, SLC1A1, SLC25A14, SLC35G2, SLC7A7, SLC7A8, SLURP1, SMAD1, SMAD3, SMARCC2, SOX11, SQLE, SQSTM1, SRRM2, SST, ST6GAL1, TBC1D9, TEX10, THBD, THBS3,
THBS4, TMOD1, TMSB15A, TNFRSF10B, TNFRSF17, TPD52, TSPAN13, TTC39A, TWIST1, UCHL1, VAMP2, VCAM1, VPS28, VWF, WDTC1, WIPF2, ZBED2, ZBTB38, ZDHHC11, ZFHX4, ZNF586, ZNF83, ZSCAN18

Gene list: Somatostatin
